# CPC017 A549 6H-ryuvidine-10.0

Organism: Homo sapiens
Source: Enrichr library LINCS L1000 Chem Pert
Set type: genes differentially expressed after treatment with a drug or compound
Resource: https://clue.io/

Up-regulated or higher (92):
- ABCD3 (ATP binding cassette subfamily D member 3)
- ADAMTS7 (ADAM metallopeptidase with thrombospondin type 1 motif 7)
- ADAP1 (ArfGAP with dual PH domains 1)
- ADD3 (adducin 3)
- APOE (apolipoprotein E)
- ARHGAP33 (Rho GTPase activating protein 33)
- ARHGAP35 (Rho GTPase activating protein 35)
- ARID4B (AT-rich interaction domain 4B)
- ATN1 (atrophin 1)
- ATP6V0A1 (ATPase H+ transporting V0 subunit a1)
- C11orf71 (chromosome 11 open reading frame 71)
- CA4 (carbonic anhydrase 4)
- CALU (calumenin)
- CAPRIN1 (cell cycle associated protein 1)
- CCDC59 (coiled-coil domain containing 59)
- CCKBR (cholecystokinin B receptor)
- CCR9 (C-C motif chemokine receptor 9)
- CD40 (CD40 molecule)
- CD44 (CD44 molecule (IN blood group))
- CDC14A (cell division cycle 14A)
- CEP104 (centrosomal protein 104)
- CFAP68 (cilia and flagella associated protein 68)
- CHD8 (chromodomain helicase DNA binding protein 8)
- COLGALT2 (collagen beta(1-O)galactosyltransferase 2)
- DCAF6 (DDB1 and CUL4 associated factor 6)
- DKFZP434A062 (uncharacterized LOC26102)
- DMAC2 (distal membrane arm assembly component 2)
- DSN1 (DSN1 component of MIS12 kinetochore complex)
- ELF5 (E74 like ETS transcription factor 5)
- EN1 (engrailed homeobox 1)
- ERBB3 (erb-b2 receptor tyrosine kinase 3)
- ESR1 (estrogen receptor 1)
- FN1 (fibronectin 1)
- GLP2R (glucagon like peptide 2 receptor)
- HDAC6 (histone deacetylase 6)
- HUNK (hormonally up-regulated Neu-associated kinase)
- HUS1 (HUS1 checkpoint clamp component)
- IFI44L (interferon induced protein 44 like)
- IFT81 (intraflagellar transport 81)
- IGHM (immunoglobulin heavy constant mu)
- IL16 (interleukin 16)
- IRF5 (interferon regulatory factor 5)
- ITPK1 (inositol-tetrakisphosphate 1-kinase)
- JPT2 (Jupiter microtubule associated homolog 2)
- KAZALD1 (Kazal type serine peptidase inhibitor domain 1)
- KIF18B (kinesin family member 18B)
- KIRREL1 (kirre like nephrin family adhesion molecule 1)
- LAP3 (leucine aminopeptidase 3)
- LCN2 (lipocalin 2)
- NOS3 (nitric oxide synthase 3)
- NOX4 (NADPH oxidase 4)
- NPAS2 (neuronal PAS domain protein 2)
- NPRL3 (NPR3 like, GATOR1 complex subunit)
- NR4A2 (nuclear receptor subfamily 4 group A member 2)
- NR4A3 (nuclear receptor subfamily 4 group A member 3)
- P2RY2 (purinergic receptor P2Y2)
- PAGR1 (PAXIP1 associated glutamate rich protein 1)
- PDK3 (pyruvate dehydrogenase kinase 3)
- PLD1 (phospholipase D1)
- POLR1HASP (POLR1H antisense, pseudogene)
- PPFIBP2 (PPFIB scaffold protein 2)
- PPIA (peptidylprolyl isomerase A)
- PRCP (prolylcarboxypeptidase)
- PRKCI (protein kinase C iota)
- PTMA (prothymosin alpha)
- PTPN21 (protein tyrosine phosphatase non-receptor type 21)
- PWP1 (PWP1 homolog, endonuclein)
- PYGL (glycogen phosphorylase L)
- REEP4 (receptor accessory protein 4)
- REEP5 (receptor accessory protein 5)
- RPA1 (replication protein A1)
- SMYD3 (SET and MYND domain containing 3)
- SOS2 (SOS Ras/Rho guanine nucleotide exchange factor 2)
- TAF4 (TATA-box binding protein associated factor 4)
- TBC1D1 (TBC1 domain family member 1)
- TCF12 (transcription factor 12)
- TERF2IP (TERF2 interacting protein)
- THRA (thyroid hormone receptor alpha)
- UBQLN2 (ubiquilin 2)
- UTP14A (UTP14A small subunit processome component)
- WNT7A (Wnt family member 7A)
- WSB2 (WD repeat and SOCS box containing 2)
- YRDC (yrdC N6-threonylcarbamoyltransferase domain containing)
- ZKSCAN4 (zinc finger with KRAB and SCAN domains 4)
- ZNF839 (zinc finger protein 839)
- ZNF84 (zinc finger protein 84)
- ZNF93 (zinc finger protein 93)
- ZNHIT1 (zinc finger HIT-type containing 1)
- ZNRF4 (zinc and ring finger 4)
- ZP2 (zona pellucida glycoprotein 2)
- ZPBP (zona pellucida binding protein)
- ZRSR2 (zinc finger CCCH-type, RNA binding motif and serine/arginine rich 2)

Down-regulated or lower (66):
- ADAM28 (ADAM metallopeptidase domain 28)
- ADAMTS2 (ADAM metallopeptidase with thrombospondin type 1 motif 2)
- ADK (adenosine kinase)
- AKR1C1 (aldo-keto reductase family 1 member C1)
- AMBN (ameloblastin)
- ATP2B2 (ATPase plasma membrane Ca2+ transporting 2)
- ATP6V0E1 (ATPase H+ transporting V0 subunit e1)
- BABAM2 (BRISC and BRCA1 A complex member 2)
- BCL2L1 (BCL2 like 1)
- BID (BH3 interacting domain death agonist)
- BTG3 (BTG anti-proliferation factor 3)
- CACNB1 (calcium voltage-gated channel auxiliary subunit beta 1)
- CALCB (calcitonin related polypeptide beta)
- CCDC33 (coiled-coil domain containing 33)
- CCDC40 (coiled-coil domain 40 molecular ruler complex subunit)
- CCNF (cyclin F)
- CDHR1 (cadherin related family member 1)
- CDX2 (caudal type homeobox 2)
- COMT (catechol-O-methyltransferase)
- CPS1 (carbamoyl-phosphate synthase 1)
- CPT1A (carnitine palmitoyltransferase 1A)
- CREB1 (cAMP responsive element binding protein 1)
- CREBBP (CREB binding lysine acetyltransferase)
- CREBZF (CREB/ATF bZIP transcription factor)
- CTNND1 (catenin delta 1)
- CTTN (cortactin)
- CXCL6 (C-X-C motif chemokine ligand 6)
- CYP2A7 (cytochrome P450 family 2 subfamily A member 7)
- CYP2R1 (cytochrome P450 family 2 subfamily R member 1)
- CYP3A43 (cytochrome P450 family 3 subfamily A member 43)
- DAB1 (DAB adaptor protein 1)
- DAPK3 (death associated protein kinase 3)
- DEPDC5 (DEP domain containing 5, GATOR1 subcomplex subunit)
- DHRS2 (dehydrogenase/reductase 2)
- DIMT1 (DIM1 rRNA methyltransferase and ribosome maturation factor)
- DKK3 (dickkopf Wnt signaling pathway inhibitor 3)
- EMP1 (epithelial membrane protein 1)
- ERLIN1 (ER lipid raft associated 1)
- FPGS (folylpolyglutamate synthase)
- GOLPH3 (golgi phosphoprotein 3)
- GRIA1 (glutamate ionotropic receptor AMPA type subunit 1)
- GTF2I (general transcription factor IIi)
- GYG2 (glycogenin 2)
- HADH (hydroxyacyl-CoA dehydrogenase)
- HDGFL3 (HDGF like 3)
- HLA-DPA1 (major histocompatibility complex, class II, DP alpha 1)
- IDH2 (isocitrate dehydrogenase (NADP(+)) 2)
- IL6ST (interleukin 6 cytokine family signal transducer)
- ILK (integrin linked kinase)
- LCP1 (lymphocyte cytosolic protein 1)
- LDB3 (LIM domain binding 3)
- MYLK (myosin light chain kinase)
- NGRN (neugrin, neurite outgrowth associated)
- PAIP1 (poly(A) binding protein interacting protein 1)
- PGRMC1 (progesterone receptor membrane component 1)
- PPARG (peroxisome proliferator activated receptor gamma)
- RAB21 (RAB21, member RAS oncogene family)
- RITA1 (RBPJ interacting and tubulin associated 1)
- SGCB (sarcoglycan beta)
- SUGCT (succinyl-CoA:glutarate-CoA transferase)
- TBP (TATA-box binding protein)
- TFDP1 (transcription factor Dp-1)
- WASHC5 (WASH complex subunit 5)
- ZNF821 (zinc finger protein 821)
- ZNF83 (zinc finger protein 83)
- ZNF862 (zinc finger protein 862)
